# PLK4 knockdown 96h A549

Organism: Homo sapiens
Source: Enrichr library L1000 Kinase and GPCR Perturbations
Set type: genes differentially expressed after knockdown, knockout, mutation or overexpression of the named gene
Resource: https://clue.io/

Up-regulated or higher (300):
NR2C1, CALML3, TBC1D22B, RAD52, SHH, LILRP2, DHODH, NEUROG2, GPR88, WNT1, GPR68, ATRNL1, H2BC11, MYOM1, WDR41, RAPGEF3, PGRMC2, TNP2, ZMAT5, ATRX, XCR1, BMAL1, H2AC16, TMEM53, KRTAP1-3,
VCX2, KAZN, RPS10, RSPH14, MSH4, LBP, ENDOU, ZNF471, LTC4S, GPR173, KRTAP2-4, RNF208, TRPC6, MBTD1, MYL12A, APBB3, MLNR, PRLR, NCR1, TBX2, CEP290, PLSCR2, ESRRB, CHEK1, UTY,
PPY2P, LRRC3, OLAH, ABCA11P, PCDHGA11, CACNA1E, TXNIP, EDA, COL9A2, DENND6B, TAS2R10, ELOVL5, OGA, XRCC4, ITGAL, LOC400084, PART1, PLA2G2E, MBD3, CA3, SLC6A7, GRK4, PEX16, ZNF132, SOS2,
TEX13B, SLC25A30, NPRL3, MORC2, NEURL1, PDLIM3, SLC5A5, LAMB4, TAS2R13, HRH4, CDC14A, RPS3A, GRB7, DNAH17, CNTN2, BCL2L2, H2BC14, GFPT1, DUOX2, UPB1, RAVER2, CNR1, LOC100287590, EGR4, FOXD3,
STK38, LOC100506469, CRACDL, MUSK, CDH15, ZNF322P1, AVPR1A, RPL5, TAS2R14, SMPX, KRTAP9-9, GRK5, KIR3DS1, PTGIS, HES2, FOS, IGF2R, NRAP, ZNF688, NADSYN1, POLL, RAP1GAP, CIDEC, HGC6.3, ASMTL-AS1,
CCDC33, PLA2G2F, JPH2, GARNL3, DOP1A, MLLT1, NLGN4Y, RABGGTA, DNAH2, KIAA1661, HS3ST3B1, CCNK, ADRB3, OR3A2, NDUFAF5, MAGOH2P, TBX6, DTNB, TEF, ZNF816, POU4F3, NOL3, RPS29, HTR7P1, DIPK1A,
NABP1, VCPIP1, TMEM238L, GHRH, SPAG11A, LASP1, OR12D3, ODAD2, VAMP5, FRMPD1, NBR2, FNDC8, MB, MYB, RPS2P45, ZNF140, TNR, SMG1, CDADC1, GP5, SLC52A1, KIR3DL1, ECI1, KHDC1L, GPX5,
GOLGA6A, KLK10, PCDHA10, PRR34, BMP8B, LAMA2, WDR25, OR3A1, NAG18, ADAM18, RECK, KCNIP2, VENTXP1, PSG11, FGF20, ZFR2, GNAT1, B3GNT2, MMP27, USP34, HABP4, LARP7, RARB, DSC3, CRTC1,
BCAP29, IL9R, CDKL5, BTRC, FBXL8, PRKAG2, FOXP3, CRYBA1, SLC22A11, L3MBTL1, TTC22, LRRC19, RXFP3, DYNC2LI1, MTRF1L, ARHGEF4, TMEM94, GNAT2, KIZ, TTF2, NR6A1, RAB40AL, FARS2, SLC4A5, TAPT1,
RAD17, ZNF440, LOC100508797, PAOX, RDH8, TTTY2, FAM120C, CCDC134, RGS19, RIPK2, FBXO22, TMSB4Y, MTTP, ZNF81, OR12D2, RAB28, RTF2, SP100, DYRK2, DDX49, SARS2, BTBD7, OBSCN, TRIM58, ATP8B3,
VPS8, SOX2, NPBWR2, TREM1, CABP2, HSD17B8, OR7E19P, SIKE1, H2BC17, SLC22A2, SLC12A4, PPP2R3B, LPAR4, ITGB1BP2, CDX4, SYCE1L, HR44, TNFSF15, KCNN3, GABRA5, CCDC81, PDE6H, SLC66A3, CUL9, EVI5,
ADAMTS2, MGC2889, WNK1, TMEM39A, ZC3H7B, LY6G6E, MRPL41, SYT12, PDE7B, CYP4F2, PSTPIP2, DGCR6L, KLHL35, DENND4C, CHRNE, CYP2A7P1, PTTG2, CYLD, MYL2, NPY2R, PHKB, KLF17P1, MMP24, MED14, MAGI2

Down-regulated or lower (300):
ABCB1 ABCB8 ACTN4 ACTR5 ADAMTSL3 AK2 ALG3 ALKBH1 AMIGO2 AMMECR1 AOC4P APEX1 APOBEC1 APTX ARID4B ARL8B ARNT ASF1B ATP1B1 ATP6V0A2 B3GNT4 BAP1 BCHE BCLAF1 BRD7P3
BRF1 C11orf16 C11orf24 C11ORF48 C1QBP C3orf52 C6orf47 CACNB3 CACNG1 CAMK2B CAPN10 CASP2 CASP8AP2 CAV1 CCNB1 CCT5 CDCA3 CDHR5 CEP131 CEP76 CEP97 CFL1 CFTR CH25H CHRNA6
CIC CLN6 CLP1 CMPK1 COL7A1 COX10 CPA2 CPSF4 CROT CRYBB2P1 CSF3 CTNNB1 CUL3 CXCR6 CYLC1 CYP4A22 CYTH1 DBNDD1 DCAF15 DCLRE1B DDX56 DEDD DLEU1 DMWD DNAJC9
DNPEP DOCK10 DPYSL2 DR1 DSCC1 DTYMK DYRK1B EEF1G EHBP1L1 EMC1 EMP1 ENOPH1 ENSA ENTPD2 ENTPD6 EPS8 EXD3 EXOSC2 FAM106A FASTKD4 FGF16 FLRT2 FOXD2 FOXM1 FUZ
FYN GATA2 GCA GDF15 GJC1 GLE1 GNAQ GOLPH3L GORASP1 GPR19 GSTT4 H2AP HCFC1 HDAC7 HKDC1 HMGB1 HNRNPR HNRNPUL2 HTR5A ICA1 IDH1 IL11 IL17RC INPPL1 IPPK
IQSEC1 ITGA10 KCNAB3 KCNC2 KCNK7 KLHDC10 KRT81 LDHB LILRA6 LLGL2 LMNA LOC100129648 LOC100507630 LSG1 LTB LZTS1 MADCAM1 MAP4K2 ME3 METTL1 MINK1 MIS18A MMP14 MTHFR MYO19
MYO1C NCAPD3 NCKIPSD NCLN NDEL1 NDUFA9 NECTIN2 NEFL NGFR NIF3L1 NOL6 NOL9 NRIP3 NSL1 NT5E NUCLEOLIN NUP107 NUP93 NUSAP1 OCRL ORC2 ORC5 OTUD3 PACSIN2 PCLAF
PCSK6 PDLIM7 PDPK1 PEX10 PFKL PFN1 PGRMC1 PHACTR4 PHB2 PHOX2B PI4K2A PICALM PIEZO1 PIGC PIGQ PIK3R4 PLK4 PLPPR2 PNLIP PNMA2 POFUT1 POLD2 POU6F1 PPEF1 PPIH
PPRC1 PRKAB1 PRKAR2A PRMT7 PROCR PRORP PRPF19 PRSS1 PRSS23 PRSS3 PSD PSMB5 PSMB6 PSMG1 PSPC1 PTPN6 RAB1B RAB27A RAD51C RAD54L2 RANBP2 RBFA RELA RFC4 RITA1
RPAP1 RPL13P5 RPLP1 RPP14 RPS23 RPSA RTL8A SAP130 SCARB1 SCTR SEMA4F SEPTIN8 SERPINA4 SF3A2 SFRP5 SLC19A1 SLC35D2 SLC7A8 SLCO1B1 SMG5 SNAPC2 SNX7 SPCS1 SPEF1 SPHK2
SPIB SPTLC1 SRRM1 SS18L2 SSRP1 STAG2 STAT6 STK24 SYDE1 TACC1 TARBP2 TBK1 THOP1 TIMM22 TKT TLCD3A TLR4 TM9SF4 TNPO2 TOMM40 TPI1 TRAF2 TREX1 TRMO TROAP
TTC23 TUBA4A TYMS UCP3 ULBP2 URB2 UTP20 UTRN VCL WBP11 WDR12 WDR74 WDR76 WEE1 XBP1 XPNPEP1 XRCC3 ZFP36L1 ZFP37 ZNF282 ZNF384 ZNF609 ZNF646 ZNF764 ZWINT
